Set: CRCGN014_HEPG2_3H:D09
Species: Homo sapiens
Database: Harmonizome dataset Carcinogenome Chemical Perturbation Carcinogenicity Signatures
Description: 4,4'-methylene-bis(2-methyl?aniline) 40.0 um perturbation at 3 h in HEPG2 (Carcinogenome)
Set type: small molecule perturbation
Association: gene-small molecule perturbation associations by differential expression of gene following small molecule perturbation
Measurement: gene expression by L1000 assay

Increased expression (37):
MLLT11, MYLK, P4HTM, CCNF, LAGE3, TRAM2, SCRN1, PLSCR1, KCNK1, DIPK1A, CYCS, DENND2D, KIF20A, C5, HYOU1, DDX10, EGF, CCP110, HEBP1, DYRK3, ATP11B, IKBKE, RAB11FIP2, CSK, SIRT3,
INSIG1, HLA-DRA, MTREX, B4GAT1, EVL, MYL7, IKZF1, ARL5A, SORBS3, RNF44, FGB, LPAR2

Decreased expression (37):
INPP1, PCNA, CD320, ZNF586, GTPBP8, SLC35F2, PRPF4, DNTTIP2, FASTKD5, TLR4, CASP7, SNX11, ST6GALNAC2, NVL, LOC124907782, ERBB2, PSMB10, CDKN2A, MAP4K4, ENTPD7, ANOS1, TBX2, FBXO28, MTMR12, ACKR3,
BIRC2, TOR4A, ZNF124, XPA, RGS2, PRPF3, NR2C2, GPATCH1, TSTD2, PARP2, ZNF222, ZFP69B
